Organism: Homo sapiens
Source: Enrichr library LINCS L1000 Chem Pert
Set type: genes differentially expressed after treatment with a drug or compound
Resource: https://clue.io/

Up-regulated or higher (186):
ABAT, ABCC3, ACKR3, ADCY9, ADGRG1, ADGRG2, ADIRF, AGR2, AHNAK, AHNAK2, AKR1C1, AKR1C2, ALDH5A1, ANK3, ANXA4, APLP2, APOD, APOL1, AQP3, ARL6IP5, ASS1, ATP5MC2, BASP1, BAZ2B, BCL6,
BNIP3L, BTG1, BTG2, C1RL, C3, CALCOCO1, CAPN1, CBLB, CCNG2, CD59, CDKN1A, CFB, CFD, CLDN7, CLU, COL4A5, CRIP1, CRYAB, CST3, CTSD, CYFIP2, CYP4B1, DCN, DDR1, DGKA,
DNAJB2, DSP, EEF1A2, EFEMP1, EFNA1, EPHX1, FADS3, FAM13B, FBLN1, FOLR1, FOXO4, FXYD3, GAA, GABARAPL1, GAS1, GATA3, GCLC, GM2A, GOLGB1, GPX3, GSE1, GSN, GSTM3, GSTZ1, H1-2,
H2AC25, H2AC6, H2BC12, H2BC12L, H2BC5, HEXIM1, HLA-DQA1, HMGN3, HMOX1, HSPB8, ID1, IFI6, IFITM1, IGFBP6, ISG15, JUP, KRT15, KRT17, KRT19, KRT5, KRT8, LAMB2, LBH, LDOC1, LGALS3BP,
LITAF, LTBP3, LXN, MME, MUC1, MXD4, MYL9, NBR1, NOTCH1, NOTCH2NLA, NR3C1, NUPR1, NXN, OPTN, ORAI3, P4HTM, PAM, PBXIP1, PDCD4, PDLIM1, PIK3C2B, PIK3IP1, PIK3R3, PLEKHB1, PLXNB2,
PNRC1, PON2, PPL, PRAF2, PRSS23, PRSS8, PSAP, PTGES, PTPN13, PYCARD, QPRT, RAB5B, RARRES1, RASGRP1, RASSF2, RCN1, RFX5, RIPOR2, RPL31, S100A4, SCGB1A1, SERPINA3, SERPINF1, SLC16A4, SLC1A1,
SLC2A1, SLC67A1, SOX4, SPATA20, SPINT1, SPINT2, ST6GALNAC2, STC2, STXBP2, SULT1A1, SYNE2, TENT5A, TFAP2A, TFPI, TFPI2, TMT1A, TNFAIP2, TOB1, TP53, TPD52L1, TPM1, TRIM22, TRIM29, TSC22D3, TSKU,
TSPAN31, TUBA1A, TUSC3, TXNIP, UBE2H, UCP2, VAV3, VCAN, WDR45, WDTC1, YPEL5

Down-regulated or lower (130):
HMGB2, PLK1, IER2, TACC3, LIG1, SRM, CEACAM1, RANBP1, SLC20A1, AURKB, NXT1, RPP25, FEN1, MCM3, CSE1L, SPRY4, FIRRM, MRTO4, GNAS, DONSON, NOP56, CDC45, RFC2, ARHGDIB, PRC1,
DBF4, GAL, UCHL5, POLR3G, H2AZ1, KIF14, NRG1, TEX30, MCM10, CENPU, CYCS, SDF2L1, BDH1, EXO1, RFC3, COL4A2, UBE2S, CDCA4, ZWINT, RFC4, PDE4B, STX1A, TRIP13, FOXM1, SLC43A3,
SPRY2, ANO1, DUSP6, PHLDA1, CDC25A, LBR, TMEM97, DTL, SUV39H1, SMCO4, TPX2, STEAP1, EXOSC8, CCN1, MCM6, TSPAN4, SCGB1D2, EREG, BOP1, UPP1, PHLDA2, UAP1, MCM4, SHCBP1, HSD17B6,
VRK1, MPHOSPH6, NUDT15, CALR, SPC25, GBP1, JMJD6, NPM3, NCAPG, ZDHHC6, MYBL2, TMPO, MELK, ETV1, NAV3, HBEGF, MAFF, PARP2, RRM2, CCNF, ATAD2, MCM2, ENPP1, EIF1AX, EGR3,
ZWILCH, POLE2, MTHFD1, DKC1, EIF4EBP1, CEP55, HHEX, PRIM1, TIPIN, EMG1, DNAJC9, HMGA2, CCNA2, SCGB2A2, FOSL1, CDC6, CENPN, GINS1, RPIA, CXCL8, MALL, ARHGDIA, MIS18A, MCM5, TMEM158,
TDO2, GTSE1, NT5E, POLR1G, GINS2

Gene list: LJP006 MCF10A 24H-radicicol-0.37
